Organism: Homo sapiens
Source: Enrichr library LINCS L1000 Chem Pert
Set type: genes differentially expressed after treatment with a drug or compound
Resource: https://clue.io/

Up-regulated or higher (19):
AK2 APMAP CDC14B DLEC1 DTX2 ENPP1 ESR1 HLA-DRA IFNGR1 ITPK1 NOX1 NR4A3 PRKCI REEP4 RPA1 RRP1B SLC27A3 TBC1D1 TEAD3

Down-regulated or lower (9):
AGRN, ATP5PO, CSNK1A1, DLK2, ERBB3, HADHB, MAPKBP1, MPC2, PKP3

Gene list: CPC007 VCAP 6H-BRD-K28452084-10.0
